Doxycycline (monohydrate)_RKO
Homo sapiens, Harmonizome dataset Tahoe Therapeutics Tahoe 100M Perturbation Atlas

Doxycycline (monohydrate) perturbation in RKO cell line (Tahoe Therapeutics)

Set type: drug perturbation
Association: gene-drug perturbation associations by differential expression of gene following drug perturbation
Measurement: gene expression by RNA-seq

Increased expression (100):
- ZNF438 (zinc finger protein 438)
- DLC1 (DLC1 Rho GTPase activating protein)
- NAV3 (neuron navigator 3)
- LPP (LIM domain containing preferred translocation partner in lipoma)
- PBX3 (PBX homeobox 3)
- FLNB (filamin B)
- RBPJ (recombination signal binding protein for immunoglobulin kappa J region)
- PTK2 (protein tyrosine kinase 2)
- HDAC9 (histone deacetylase 9)
- BNC2 (basonuclin zinc finger protein 2)
- ELL2 (elongation factor for RNA polymerase II 2)
- PARD3 (par-3 family cell polarity regulator)
- FRMD4A (FERM domain containing 4A)
- MMAB (metabolism of cobalamin associated B)
- TRIO (trio Rho guanine nucleotide exchange factor)
- HSP90AB1 (heat shock protein 90 alpha family class B member 1)
- NAP1L1 (nucleosome assembly protein 1 like 1)
- SEMA3A (semaphorin 3A)
- OSBPL8 (oxysterol binding protein like 8)
- FNDC3B (fibronectin type III domain containing 3B)
- MKLN1 (muskelin 1)
- EEF2 (eukaryotic translation elongation factor 2)
- FRMD6 (FERM domain containing 6)
- HSP90AA1 (heat shock protein 90 alpha family class A member 1)
- WDR43 (WD repeat domain 43)
- ARHGEF28 (Rho guanine nucleotide exchange factor 28)
- CALD1 (caldesmon 1)
- SUPT3H (SPT3 homolog, SAGA and STAGA complex component)
- KRR1 (KRR1 small subunit processome component)
- RAD51B (RAD51 paralog B)
- UAP1 (UDP-N-acetylglucosamine pyrophosphorylase 1)
- IARS1 (isoleucyl-tRNA synthetase 1)
- SRPK2 (SRSF protein kinase 2)
- HMGA2 (high mobility group AT-hook 2)
- GBE1 (1,4-alpha-glucan branching enzyme 1)
- ZNF292 (zinc finger protein 292)
- FMNL2 (formin like 2)
- EIF3E (eukaryotic translation initiation factor 3 subunit E)
- TSC22D2 (TSC22 domain family member 2)
- DYRK1A (dual specificity tyrosine phosphorylation regulated kinase 1A)
- SAMD12 (sterile alpha motif domain containing 12)
- FHIT (fragile histidine triad diadenosine triphosphatase)
- ANTXR2 (ANTXR cell adhesion molecule 2)
- ITPR3 (inositol 1,4,5-trisphosphate receptor type 3)
- LAMB3 (laminin subunit beta 3)
- BIRC6 (baculoviral IAP repeat containing 6)
- TBL1XR1 (TBL1X/Y related 1)
- NAV2 (neuron navigator 2)
- MAPKAP1 (MAPK associated protein 1)
- PSMD14 (proteasome 26S subunit, non-ATPase 14)
- HNRNPA1 (heterogeneous nuclear ribonucleoprotein A1)
- LCORL (ligand dependent nuclear receptor corepressor like)
- OLA1 (Obg like ATPase 1)
- USP3 (ubiquitin specific peptidase 3)
- RAD23B (RAD23 nucleotide excision repair protein B)
- CACNA2D1 (calcium voltage-gated channel auxiliary subunit alpha2delta 1)
- ATP13A3 (ATPase 13A3)
- EXOC4 (exocyst complex component 4)
- WSB1 (WD repeat and SOCS box containing 1)
- WAC (WW domain containing adaptor with coiled-coil)
- TTR (transthyretin)
- SSR3 (signal sequence receptor subunit 3)
- ADAMTS6 (ADAM metallopeptidase with thrombospondin type 1 motif 6)
- MSI2 (musashi RNA binding protein 2)
- DENND1A (DENN domain containing 1A)
- ZCCHC7 (zinc finger CCHC-type containing 7)
- KMT2E (lysine methyltransferase 2E (inactive))
- SMURF2 (SMAD specific E3 ubiquitin protein ligase 2)
- NAMPT (nicotinamide phosphoribosyltransferase)
- FXR1 (FMR1 autosomal homolog 1)
- PHLDA1 (pleckstrin homology like domain family A member 1)
- RAB3IP (RAB3A interacting protein)
- ITPR1 (inositol 1,4,5-trisphosphate receptor type 1)
- SMC3 (structural maintenance of chromosomes 3)
- MTMR3 (myotubularin related protein 3)
- EWSR1 (EWS RNA binding protein 1)
- IQCJ-SCHIP1 (IQCJ-SCHIP1 readthrough)
- PIAS2 (protein inhibitor of activated STAT 2)
- MEF2A (myocyte enhancer factor 2A)
- ZFAND3 (zinc finger AN1-type containing 3)
- ZBTB20 (zinc finger and BTB domain containing 20)
- HNRNPU (heterogeneous nuclear ribonucleoprotein U)
- TRRAP (transformation/transcription domain associated protein)
- CAST (calpastatin)
- PPP2R2A (protein phosphatase 2 regulatory subunit Balpha)
- KPNB1 (karyopherin subunit beta 1)
- PDS5B (PDS5 cohesin associated factor B)
- DHX15 (DEAH-box helicase 15)
- HERC4 (HECT and RLD domain containing E3 ubiquitin protein ligase 4)
- HSPD1 (heat shock protein family D (Hsp60) member 1)
- RASA2 (RAS p21 protein activator 2)
- ERC1 (ELKS/RAB6-interacting/CAST family member 1)
- ANK2 (ankyrin 2)
- HNRNPM (heterogeneous nuclear ribonucleoprotein M)
- DGKI (diacylglycerol kinase iota)
- XPO1 (exportin 1)
- RAB7A (RAB7A, member RAS oncogene family)
- SBF2 (SET binding factor 2)
- PRPF40A (pre-mRNA processing factor 40A)
- ENO2 (enolase 2)

Decreased expression (100):
ACTG1, GAPDH, ITGB1, EXT1, TXNRD1, ASAP1, AHNAK, ABL2, ETS1, TNFRSF10D, STAT1, UBC, AKAP12, UPP1, RPS2, SERPINE1, RPL7A, JMJD1C, CAPRIN2, TASOR2, CD44, TPT1, RPL11, STK4, RPL7,
ARHGEF12, RPL8, PDE4D, TIMP1, SPTAN1, RPS25, TUT7, SGMS2, RPL38, EIF1, RPL12, USP34, RPL19, CTTNBP2NL, MKI67, NFKBIZ, GLIPR1, VPS13B, HSP90B1, RPS18, G0S2, CAPN2, ADAR, RPS13, AP2B1,
RPL26, RECQL, CDC42BPA, MYO9B, WNK1, MCTP1, BRD2, RPS8, S100A10, RPLP2, MAP1LC3B, PTPN1, CALU, NPM1, RTN4, PRKRIP1, GFPT2, SENP5, RABGEF1, SPRED2, RPS5, NCAPD2, RPL9, B2M, PKM,
ATP6V0A1, MYO9A, MAPK8, RNF24, WASL, RPS6, ITPR2, RPS15, WDR26, RPS23, SAMD9, CLTC, LOC112694756, RPS27A, PRELID2, FHL2, EMP1, MCL1, DDX50, EXOC6B, ZSWIM6, GNL3, SYAP1, TPX2, SPRY4
